etiocholanolone-6060
Homo sapiens, Harmonizome dataset CMAP Signatures of Differentially Expressed Genes for Small Molecules

Set type: small molecule perturbation
Association: gene-small molecule associations by differential expression of gene following small molecule perturbation
Measurement: gene expression by microarray

Increased expression (99):
- MLLT10 (MLLT10 histone lysine methyltransferase DOT1L cofactor)
- PDLIM5 (PDZ and LIM domain 5)
- UPF3A (UPF3A regulator of nonsense mediated mRNA decay)
- QTGAL (queuosine-tRNA galactosyltransferase)
- EGFL7 (EGF like domain multiple 7)
- KRT83 (keratin 83)
- TRD (T cell receptor delta locus)
- PRKCB (protein kinase C beta)
- TGM2 (transglutaminase 2)
- IL2RA (interleukin 2 receptor subunit alpha)
- GUCY2D (guanylate cyclase 2D, retinal)
- AQP1 (aquaporin 1 (Colton blood group))
- RFX2 (regulatory factor X2)
- IGHA1 (immunoglobulin heavy constant alpha 1)
- UMPS (uridine monophosphate synthetase)
- ZNF747 (zinc finger protein 747)
- KMT2A (lysine methyltransferase 2A)
- GRM8 (glutamate metabotropic receptor 8)
- PMFBP1 (polyamine modulated factor 1 binding protein 1)
- PIK3IP1 (phosphoinositide-3-kinase interacting protein 1)
- TNS1 (tensin 1)
- PTX3 (pentraxin 3)
- HOXB3 (homeobox B3)
- MTCL2 (microtubule crosslinking factor 2)
- KRT6B (keratin 6B)
- HEMK1 (HemK methyltransferase 1, mitochondrial release factors N(5)-glutamine)
- IL6 (interleukin 6)
- SATB2 (SATB homeobox 2)
- APCS (amyloid P component, serum)
- ACE (angiotensin I converting enzyme)
- IGF1R (insulin like growth factor 1 receptor)
- PDE4D (phosphodiesterase 4D)
- LRRN3 (leucine rich repeat neuronal 3)
- ZMAT4 (zinc finger matrin-type 4)
- COL4A3 (collagen type IV alpha 3 chain)
- ABCC3 (ATP binding cassette subfamily C member 3)
- CUBN (cubilin)
- TNFRSF25 (TNF receptor superfamily member 25)
- GPR137 (G protein-coupled receptor 137)
- FLJ21369
- DMBT1 (deleted in malignant brain tumors 1)
- LBP (lipopolysaccharide binding protein)
- ADAM22 (ADAM metallopeptidase domain 22)
- CCDC28B (coiled-coil domain containing 28B)
- FGF17 (fibroblast growth factor 17)
- ACTN2 (actinin alpha 2)
- RUNX1 (RUNX family transcription factor 1)
- ACSM3 (acyl-CoA synthetase medium chain family member 3)
- GJB3 (gap junction protein beta 3)
- INE1 (inactivation escape 1)
- PPP2R1B (protein phosphatase 2 scaffold subunit Abeta)
- UBE2I (ubiquitin conjugating enzyme E2 I)
- CELA3A (chymotrypsin like elastase 3A)
- CD79A (CD79a molecule)
- LILRB3 (leukocyte immunoglobulin like receptor B3)
- CRTC1 (CREB regulated transcription coactivator 1)
- PRY (PTPN13 like Y-linked)
- POU2F2 (POU class 2 homeobox 2)
- ETV5 (ETS variant transcription factor 5)
- HMGA2 (high mobility group AT-hook 2)
- FEZ1 (fasciculation and elongation protein zeta 1)
- TRAPPC9 (trafficking protein particle complex subunit 9)
- SLC4A4 (solute carrier family 4 member 4)
- GSTA1 (glutathione S-transferase alpha 1)
- INHBE (inhibin subunit beta E)
- PDLIM3 (PDZ and LIM domain 3)
- DLL3 (delta like canonical Notch ligand 3)
- AMACR (alpha-methylacyl-CoA racemase)
- SNHG14 (small nucleolar RNA host gene 14)
- MED25 (mediator complex subunit 25)
- DUSP13B (dual specificity phosphatase 13B)
- SH3BP2 (SH3 domain binding protein 2)
- MZF1 (myeloid zinc finger 1)
- FASLG (Fas ligand)
- RNF126P1 (ring finger protein 126 pseudogene 1)
- CRLF2 (cytokine receptor like factor 2)
- H4C2 (H4 clustered histone 2)
- KIR2DS1 (killer cell immunoglobulin like receptor, two Ig domains and short cytoplasmic tail 1)
- PPFIBP2 (PPFIB scaffold protein 2)
- NR4A2 (nuclear receptor subfamily 4 group A member 2)
- CADM4 (cell adhesion molecule 4)
- SCUBE3 (signal peptide, CUB domain and EGF like domain containing 3)
- ZNF589 (zinc finger protein 589)
- ADORA1 (adenosine A1 receptor)
- TFCP2L1 (transcription factor CP2 like 1)
- KLHL25 (kelch like family member 25)
- ARL3 (ARF like GTPase 3)
- RGS12 (regulator of G protein signaling 12)
- SSTR4 (somatostatin receptor 4)
- DIAPH2-AS1 (DIAPH2 antisense RNA 1)
- SOX9 (SRY-box transcription factor 9)
- CABP2 (calcium binding protein 2)
- PPP1R2C (PPP1R2 family member C)
- PLPPR1 (phospholipid phosphatase related 1)
- DKKL1 (dickkopf like acrosomal protein 1)
- NXF2 (nuclear RNA export factor 2)
- IL18 (interleukin 18)
- SNTB1 (syntrophin beta 1)
- PTGS1 (prostaglandin-endoperoxide synthase 1)

Decreased expression (100):
HOXC5 GLS2 KCNN2 FER ZBTB6 C22orf46P OTUB2 SEMA7A MAP4K2 TRPC5 ERCC6 ZNF804A NME5 CD34 PGBD5 C1QB PCDHA9 MTNAP1 PLEKHA6 PRKAB2 WLS TUBA3C SLC17A2 A2M RNASEL
NDE1 TRDMT1 ZNF507 CLDN15 KRT16 ARRB1 LYPD1 ELOVL4 SEMA6D ZNF37BP LARP6 ZNF480 PDE6B CTDP1 CHRNB2 LHX1 ARMCX2 ONECUT2 POLL CD8A SNX15 DNMT3A RND1 LOC157562 SPON2
FKBP10 MXRA8 IDI2-AS1 RPA4 DPF3 TNFRSF11A CLDN17 PDE5A CNTFR ZNF442 PCDHB13 STK16 SPINK5 EFNA3 RGS2 ACTL8 DRC9 KCTD7 LRRC61 PAK6 OVOL1 TNFSF9 ZNF516 JHY PLCD1
HOXB2 RHPN1-AS1 HERC6 METTL16 INO80D ACADS CUZD1 NOL10 DOK1 SLC3A1 RFXAP LSM14B SOAT2 GPC3 GLB1L CRY2 GATA4 ABHD17B KPNA5 RAC3 SPINK1 GRPR ERN2 UPK2 CFAP69
